Organism: Homo sapiens
Source: Harmonizome dataset LINCS L1000 CMAP CRISPR Knockout Consensus Signatures
Set type: gene perturbation
Association: gene-gene associations by differential expression of gene A following perturbation of gene B
Measurement: gene expression by L1000 assay

Increased expression (248):
NPTX2, AURKB, ID1, NXN, TIMM17B, GTSE1, SLC37A4, CD40, ANPEP, DEGS1, TBC1D16, NVL, MAGEA3, RPA3, SPRY1, ARG2, DPYD, PAFAH1B1, EMX2, FABP6, HOXC6, RIPK4, RBM3, ELK3, DCXR,
HOXB2, TACC3, CHMP6, ALDOA, ESPL1, SH3TC1, MUC16, GNAS, CIRBP, FASN, SNRPB, FZD2, OIP5, CREB1, ITGB3BP, IDH2, HMGB1, KIF20A, TGFB1, TMSB15A, IMPA2, CRIP2, LDOC1, USP13, MDK,
EHBP1L1, IARS2, POLE, HOXC10, NCAPD2, MRPL12, TRAPPC4, MDFIC, TXLNA, CXCL9, FXYD2, TENT4A, ALB, IFNAR1, SOCS5, TMPRSS4, SST, LYPD1, MMP2, ITGAE, SKP2, CERK, EFHC2, CCND1, NSD2,
FAM149A, OGFOD3, ADAM9, FBXO5, NUDT1, CFH, VTCN1, SPC25, SLC25A1, IPO9, NREP, SLC2A4RG, SSBP2, LGR4, PSRC1, HOXD1, FAM114A1, PER3, PIMREG, TIMP3, GCHFR, WFDC2, TSPAN12, CTNND1, PRKAR2B,
HCRT, HIP1, STAT5B, TRMT5, AURKA, CSK, VARS1, PLA2G4A, FOLR1, AKR7A2, UBL4A, PLXNB2, NIPSNAP2, HIC2, MB, TMT1A, PPP1CA, FGFR3, RAD51AP1, INTS1, MIOS, XRCC6, HMGN3, TMEM39B, GNA15,
CCNE2, LBR, PPP1R14B, SLC47A1, TIMM22, HAT1, ASRGL1, PDGFC, COMP, MAD2L1, KCTD14, SLC3A1, ADISSP, PEX2, INPP5A, MPZL2, ARNT2, KIF18B, THAP7, L1CAM, TARDBP, ARMCX2, ISYNA1, PKM, ANKS1B,
ZDHHC4, CIT, ATF1, PPP1CB, H2AZ1, POSTN, SCGB2A1, TMEM158, AHR, FOXM1, DTYMK, MCM5, VEZF1, SERPINF1, SLBP, PDE8A, NCAPD3, EXT1, HAUS3, MUC4, TRIP13, TSPAN4, LSS, NPM3, CCDC92,
PTPRC, CP, DCK, DIDO1, MED28, RYK, NIT1, MEIS2, RNASEH2A, NYNRIN, NAXD, THAP12, FST, PPP1R3C, MAD1L1, GCAT, PCLO, FBXO3, FDPS, EIF3B, PLAAT1, KIF4A, NUSAP1, DNAAF5, MOK,
BIRC5, DGCR8, SEPTIN10, VEGFB, IFRD2, CLGN, ILF2, DDHD2, BCAT2, HMGN2, ZDHHC13, PRPF8, ADSL, GUK1, ARFGAP3, NINJ2, AP2M1, MYBL2, P3H2, IFT57, USP1, JCHAIN, SLC35E2B, HAUS7, ITGA4,
FGL2, GPS1, EFHC1, TMEM14B, LPAR6, ORC1, NDC80, BUB1B, PRKD3, EYA2, PKD2, GAS1, MECOM, CBS, TUBGCP3, MARCHF1, CYP4B1, GRK2, E2F8, GPR161, CPE, DFFA, SMARCB1

Decreased expression (250):
IFI27, HSPA1A, CXCL8, S100P, LTF, IFI6, DNAJA3, RNF167, SERPINB5, HOPX, CHI3L2, NTRK2, GPRC5A, GPM6B, S100A7, ISG15, RHOB, CDKN1A, SPINK2, ABLIM1, TRIM22, CRYAB, STC2, ANXA1, RELB,
MYBPC1, IFI44L, IRS2, HSPB8, ADM, TCN1, FABP5, IFIT3, SAT1, IFIT1, KRT6A, C1S, IL1RN, CNTN1, METRN, CXCL2, LIPG, AKR1B10, IL32, KRT14, MX1, MT1X, PITX3, TUBB2A, NEBL,
GJA1, RBM34, NRCAM, LGALS3BP, PI3, SLC16A1, RAD23B, SMAD3, KRT6B, SERPINA1, SOX9, AKAP12, SP110, CXCL1, TFF1, ISG20, VEGFA, ABAT, HBEGF, MCL1, KLF4, DST, TPD52L1, DEFB4A, SAMD4A,
CA2, TFF3, SPRR2B, TNFAIP3, AGT, SERPINB2, LMCD1, NMB, ABHD4, CARMIL1, ATF3, TACSTD2, TRIM16, CXCL5, CEACAM6, CHPT1, AQP1, CHIC2, IRF9, KLF6, GABRP, EEF1A2, IKBKE, MARCHF3, NARS1,
PMP2, MYO1C, CSTA, PTHLH, DDIT3, CDH1, CXCL3, MT1H, GRN, KBTBD11, STAT1, GBP1, ANOS1, CSRP3, KRT15, HERC6, TXNL1, SPTBN1, CA12, MAP4K4, PHF11, COBL, BAALC, KDSR, HSPA5,
FGF1, FXYD3, OAS2, CTSL, TBX3, EGR1, MT1HL1, GEM, NAMPT, CH25H, OPHN1, ABCG2, TSC22D1, MAP7, KLK10, RGS2, IL6, GRIA2, WARS1, DTNA, PLAUR, RND1, S100A10, LAMP3, CDH3,
S100A9, DSG3, SERPINE2, SCD5, ZMAT3, TMEM100, DUSP5, CEACAM5, VLDLR, MARCKS, PIK3C3, CHAC1, RSAD2, MDM2, RIPK2, KRT17, HSPH1, OAS3, CTNNA2, HSPA2, SFRP4, OAS1, LAMC2, IER3, EGR2,
PTPRZ1, CST3, SLC5A6, CEBPB, DNAJB9, B4GALT4, TIPARP, ZFP36, SPRR1B, ARMCX3, ABCA8, DNAJC7, TAP1, ABCA3, TENT5A, KDM3A, SERPINA3, MT1E, ZFAND5, BTG1, ALOX5AP, PPBP, CX3CR1, SERPINB4, GLRX,
AMACR, ANK2, CST7, OASL, ARAP2, H2AC6, USP18, PSAP, AQP3, LAMA3, MT1M, ELL2, EEIG1, DKK1, ASCL1, ADAM12, S100A14, TSPAN31, FHL2, STOM, SH3YL1, MT1G, UBE2H, AK4, SCRG1,
SHFL, S100A8, SLC39A14, TPP1, IFIT5, LCK, OXTR, IER5, XBP1, ZFP36L2, GBP2, NUDT9, KLK13, SELE, FABP4, SAMD9, GATA6, PNMA2, PCBD1, CDH17, MT1F, MID1IP1, SLC18A1, SOX4, IFIT2

Gene list: DBH
dopamine beta-hydroxylase (dopamine beta-monooxygenase). The protein encoded by this gene is an oxidoreductase belonging to the copper type II, ascorbate-dependent monooxygenase family. It is present in the synaptic vesicles of postganglionic sympathetic neurons and converts dopamine to norepinephrine. It exists in both soluble and membrane-bound forms, depending on the absence or presence, respectively, of a signal peptide. [provided by RefSeq, Jul 2008] (NCBI Entrez Gene Database, 1621)
Link: https://ncbi.nlm.nih.gov/gene/1621
